# PMEPA1

Organism: Homo sapiens
Source: Harmonizome dataset LINCS L1000 CMAP CRISPR Knockout Consensus Signatures
Set type: gene perturbation
Association: gene-gene associations by differential expression of gene A following perturbation of gene B
Measurement: gene expression by L1000 assay

prostate transmembrane protein, androgen induced 1. This gene encodes a transmembrane protein that contains a Smad interacting motif (SIM). Expression of this gene is induced by androgens and transforming growth factor beta, and the encoded protein suppresses the androgen receptor and transforming growth factor beta signaling pathways though interactions with Smad proteins. Overexpression of this gene may play a role in multiple types of cancer. Alternatively spliced transcript variants encoding multiple isoforms have been observed for this gene. [provided by RefSeq, Dec 2011] (NCBI Entrez Gene Database, 56937)

Increased expression (250):
LTF, SELENOP, CP, TSPAN8, AKR1C3, CPVL, LYZ, RPS4Y1, TMT1A, SLC4A4, PLAAT4, IQGAP2, NUSAP1, DHCR24, PRDX2, SC5D, ACAT2, GSTT1, POLE2, ZNF589, RPA3, AK4, TFPI, NHERF1, RARRES1,
PLBD1, GLUL, AKR1C2, SPTSSA, ASRGL1, RARRES2, H2AX, AGT, SLC25A13, INSIG1, DCXR, SLC47A1, PLA2G2A, SEPHS1, AMD1, GCA, HMGCS1, STEAP1, GMDS, FUCA1, AGR2, ITGAE, PRKAR2B, RAB4A, NQO2,
AKR1C1, SELENBP1, TMEM126B, PCNA, PAK1, CD52, TUBB2A, CLDN10, DHDDS, ALDH3A2, IL1R1, FGL2, OLFM4, CYCS, ADH1B, ANPEP, FKBP1B, CFI, TXNDC9, DMAC2L, SUMO3, WFDC2, CES1, IMPA2, CCNA2,
SPON1, SORL1, CENPX, SERPINF1, LSM2, LGR4, S100A8, ASH2L, ADI1, LOXL1, PLPBP, TRAPPC3, IL17RB, ST6GAL1, LSM1, SLC44A4, CDO1, GATM, MSMO1, CLU, DLGAP5, CAMP, ERLIN2, PEX3, POLR2D,
FEZ1, SDC2, HSD11B1, SIVA1, PBK, HSPA14, LSM5, CHEK2, NPY1R, PSRC1, ANGPT1, SLC15A2, DUT, ANXA2, LYN, CHI3L1, NME4, PCLAF, LGALS13, RAB32, NUDT21, MS4A6A, HMGB2, TFDP1, FST,
RBM3, ALDH1A1, DIXDC1, IGSF6, ANXA2P2, FGFR3, TRMT5, DCPH1, MS4A4A, SCD, FRS2, PLS1, PSME1, VAV3, AMACR, NUDT1, RTN1, ALDH2, DCK, MDFIC, ARHGDIB, CCNE2, EML4, COXFA4, HNMT,
LPAR1, KIF1B, LGR5, PRKCB, DLAT, EFEMP1, VCAM1, CDKN3, PLEKHF2, TRIB2, PELI2, BAG2, ALOX5, OGDH, SUB1, PIR, C7, GCHFR, EPAS1, ANAPC15, NINJ2, NME5, FADS1, DAPK1, SLC37A4,
EFHC2, CAPZA2, AKAP7, SORD, MT1E, ADH1C, ABCA8, ELOVL2, CHN2, COMMD10, TMSB15A, PDSS1, TSPAN1, PXMP2, ADH5, MB, EAPP, PRKD3, APOC1, GET1, MAN1A1, GEMIN2, ATP5MG, PAK1IP1, VWA5A,
GALNT6, MRPL19, SLC38A6, PSMD10, MMP12, ZNF423, KDM5D, NIPSNAP2, NUDT11, NIF3L1, ANOS1, PUDP, CLEC7A, SPDEF, BIRC5, MCOLN1, ISOC2, SPA17, LACTB2, HS3ST2, DHFR, OIP5, HAT1, NDN, B3GNT2,
HTRA1, SDHD, IFITM3, HIGD1A, FABP1, RANBP1, POLB, PHYH, HAUS4, LYRM4, MRPL48, CD2, CLEC10A, TMC5, AURKA, DDHD2, FAM171A1, RNASE6, NDUFB6, PDZK1, CETN2, TRAPPC2L, KCNK1, IFRD2, IDI1

Decreased expression (249):
ISG15 KRT14 MX1 IFIT1 STK10 CRABP2 IFI6 XIC IFI27 MAGEA3 KRT23 OAS3 KRT81 TNFRSF10B SLC7A5 ACSL1 EGR1 SLC38A1 HBEGF AMIGO2 UBE2L6 SCGB2A2 TTN IER5 DSP
IFI44L DSC2 CCN2 CALML3 CKM GADD45A RCAN1 KRT16 CHAC1 TENT5A FOSB SERPINB2 OXTR APOD ZEB1 PIP TNNC1 VEGFA ATF3 RGCC HERC5 IL1B LY6D DOCK9 TNNI2
KRT17 EREG COL4A1 RSAD2 MX2 ECM1 RHCG FABP4 SIK1 TNNC2 HERC6 WIF1 PHLDA1 ZFP36 IRF7 ADAR IGSF3 CALML5 MAGEA12 NTRK2 CDKN1A STAT1 INAVA IFIH1 GSDME
KLHL41 HMOX1 IFIT3 ARID4B MYL2 P4HA2 SCUBE2 LYPD3 OAS2 CRCT1 DEGS1 MLLT11 NT5E TP63 COL7A1 TFPI2 KRT15 KLK10 OLFML2A PRAME CREB3L2 JUP RFTN1 SEMA5A ANGPT2
MYL1 GRN AKT3 SLC75A1 TIPARP VGLL4 CTSA RAI14 IFI44 ACTA1 ID1 COL4A2 FNDC3B MYBPC1 IGF2R OASL DUSP4 ANKRD11 TNNI1 GCN1 NVL LAMB3 LAMP3 KLF5 RADX
OAS1 RUBCN RHOF KRT7 CLCA2 AREG VWF IVL HSP90B1 CKAP4 DDX21 ADGRF5 SMAD3 BTG1 CYP24A1 USP18 PKD1P1 WDR26 PTPRK LY6E LGALS3BP MARF1 JUNB LAMB1 PDLIM5
RNF128 COL2A1 SP100 IGF2BP3 SPRR2B CHST11 ABCG1 MTCL1 IL24 FZD10 STX4 GTPBP2 TGM1 TNFRSF21 ZNF750 NPEPL1 CTSG KLK11 ANO1 MYH2 RIGI MYH9 MYL11 TRIB1 DDX60
RFC5 IRS2 TCAP PTCH1 TBC1D8 NCOR1 RTN2 HAL SERPINE1 MYOT SLC2A1 PODXL SWAP70 QSOX1 EMP1 RBM34 RRAD YARS1 ATP2A2 SPRR1B KLF6 SAMD9 SELE APOLD1 MACF1
PRRC2C INPP4B ROBO1 FGFR1 TRIB3 SETD5 HOMER1 PLXNA2 HSPA5 ENO3 FUT1 TFAP2C SLC3A2 CDH5 SLCO4A1 PRSS12 SEMA3C NPIPA1 TMEM45A MYOZ2 IL36G COL16A1 PFKFB3 TGFA TGFB1
ARHGEF2 MID1 ETS2 EPHA2 FLT1 KDM5A ELF4 DSG1 PAM CEP170 SPRR1A TRIO PTHLH SCGB1D2 RHBDF2 FHL2 BAZ2A GOLGB1 CNPY3 ZSWIM8 WARS1 CSRP3 RASGRP3 MFAP3L

Link: https://ncbi.nlm.nih.gov/gene/56937
